Organism: Homo sapiens
Source: CM4AI KOLF21J CRISPRi Gene Perturbation Atlas, Harmonizome

Up-regulated genes (200):
ABCB1, ACTL8, AJM1, ALOXE3, ANKRD22, ANKRD31, APBB1IP, ARHGAP30, ARL5C, ATG9B, ATP2B3, ATP5F1E, BAHCC1, BHLHA9, BLOC1S3, BTN1A1, C11orf91, C11orf96, C16orf78, C1orf146, C1orf53, CAPS2, CARNS1, CCDC89, CCR6,
CD101, CD69, CDH5, CEP15, CER1, CFAP52, CFHR3, CLEC20A, CLIP4, COL7A1, CPA2, CPT1B, CRH, CSAG3, CYP7B1, DCAF12L1, DEFB131B, DENND6B, DES, DLX4, DNAH1, DNAH12, DNAJC5G, DPRX, DYDC1,
DYNC2I2, EBI3, ESPNL, EXTL1, FAM181B, FAM209B, FAM241A, FAM3D, FLRT3, FMO2, FNDC8, FRK, GABRA4, GARIN4, GATA3, GCKR, GDA, GDF6, GGTA1, GIP, GPRASP3, GRXCR2, GUCY2D, HKDC1, IFI6,
IFT57, INHBC, INTS11, IRF5, ITGB1BP2, ITIH6, ITLN2, IZUMO3, JAG2, KCNJ10, KCNRG, KIFC2, KLHDC4, KLK5, KLK6, KMT5B, KRT15, LAMB3, LCNL1, LEF1, LHB, LMOD3, LSMEM1, LYL1, LYVE1,
LZTFL1, MAMDC4, MAP4K4, MEIS2, MIA, MINAR2, MOG, MTMR3, MYZAP, NAP1L5, NBPF12, NCKAP5L, NMS, NOP10, NXPH3, ODAPH, OR2AT4, OR3A2, OR4E2, OR52P1, OR56A5, OVCH1, OXGR1, PADI6, PAG1,
PATL2, PCCB, PCDHB12, PCDHGA12, PCP4L1, PDZRN4, PGBD4, PIK3C2G, PLA2G4E, PLAAT4, PLD4, PLGLB1, PNOC, POTEF, PRSS36, PRSS54, PTAFR, PUM3, PVRIG, RBBP5, RBP4, REEP1, RHCE, RND3, RNF11,
SEL1L, SERPINE1, SERPINI2, SHROOM2, SIGLEC11, SIN3A, SLC38A8, SLC39A2, SLC39A5, SLC5A2, SLC6A4, SMIM31, SNAI2, SNRNP70, SORBS2, SOX18, SPANXN4, SPATA22, SPATA31H1, SPDYE17, SPDYE6, SPHKAP, SPINT4, SUB1, SYNM,
TAL2, TCEAL4, TDRD9, TEX26, TGFB3, THEMIS, TIGIT, TLR7, TLR8, TMEM176B, TMPRSS4, TNFAIP6, TNFRSF9, TNN, TOE1, TPPP, TRPM5, UBE2L5, UTP3, WBP2NL, WIF1, WNT9B, ZBTB1, ZDHHC16, ZNF563

Silenced gene: ATP5MK
